OBF-1_NULL MUTATION_GDS3473_571_mouse_Bone marrow pre-BII cells
Mus musculus (genes given as human orthologs), Harmonizome dataset GEO Signatures of Differentially Expressed Genes for Gene Perturbations

Study: GDS3473
Link: http://www.ncbi.nlm.nih.gov/geo/query/acc.cgi?acc=GDS3473
Set type: gene perturbation
Association: gene-gene associations by differential expression of gene A following perturbation of gene B
Measurement: gene expression by microarray

Increased expression (220):
ACADM, FBXL8, HDAC11, TRAF1, ADGRG1, FHIT, HACD2, ENAH, DLG3, PRRC2A, GSN, RNF141, CYTIP, IFT172, GIMAP4, TAL1, VCL, GUCY2D, PMS2, TRIM11, TNNT3, STAT5B, CPNE2, CHRNE, ALDH1B1,
SPATA13, KRT6B, MMP11, STING1, GPR50, RAB20, PTPN22, CEP250, SLC4A1, HEMGN, IL38, CTDNEP1, FGD2, ITIH5, RCAN2, ERMAP, EGF, AQP1, CCM2, CALHM2, CA2, TXNDC16, BASP1, CSAD, GAB1,
KLHL42, FGF17, UBL4B, NEK1, RHBDD2, C1QC, JMJD1C, ENC1, CAVIN2, ZNF146, MRPL33, MYO7A, TENT2, TMCC2, SFT2D1, VPREB1, CD5L, MED16, MRC1, ALDH3B1, AP1S2, FAM110A, LTBP4, MICAL2, RAB5C,
RAMP1, VCAM1, PFN2, BRS3, F13A1, TULP2, ERCC3, CNTD1, TCF7L2, IL7R, LYST, RGS7, SLC3A2, GABRB3, CDX2, F5, MYORG, FUT8, KCNK2, CD9, DENR, ENDOU, WIZ, OGA, RETREG1,
ENO3, C1QA, HACD3, AKR1D1, RASGRF1, PTPRE, OSBP, TRPM7, KLF1, SDC1, INO80, SMPDL3A, PCK2, RAG2, CAMP, SLC38A5, BLTP2, IKBKG, CASP3, BPNT2, SARAF, COQ6, HMOX1, LGALS1, PON3,
CCR8, HIVEP1, SLC2A8, ALDH1A1, ZC3HC1, TRIM7, SAPCD1, POLE, SLC37A4, TMEM214, CELA1, MCOLN2, RHBDD3, ST3GAL6, AMPD3, ABCG2, TSPAN2, DRC5, KCNH2, TSPAN32, REXO2, TCERG1, C2CD3, FCGR2B, CCND3,
NPHP1, STXBP4, PHF12, GIMAP1-GIMAP5, CARNS1, THRA, RAB18, ZDHHC1, ADIPOQ, LTF, PLK1, PLIN3, LAMA1, SEC62, TOP1MT, SLC7A7, SRC, CD68, LMO4, CA1, SASH1, HMBS, CD244, MFHAS1, BMPR1A,
UPB1, RUNX1, LEF1, POMT1, TBATA, MYO10, KEL, DDIT4, OAF, ARHGAP21, ANXA1, CRYBG3, AFG2A, SLC25A24, HDAC5, SLC40A1, TFR2, ATP11B, PTN, RBPMS, CMKLR1, CALB1, UMOD, HACD4, INO80B,
NLGN2, EPHX2, EOGT, DVL3, ADAMTS7, WDR5, TMEM229B, ATP1B3, RHAG, RHBDF1, SCIN, CYFIP1, EXOSC10, CYP4B1, CEACAM1, ENDOD1, PIP4P2, DDC, KCNA2, CLDN10

Decreased expression (260):
ADAM20, ADI1, AEBP2, ALDH2, ALPL, ALX3, AP1G1, AP1G2, AP2M1, ARHGAP17, ARHGAP31, ASF1B, ASTN2, ATF6B, ATL2, ATM, ATP2A3, ATP5MC1, ATP6AP1, BAMBI, BCAR3, BRWD1, BRWD3, CABLES2, CAMK2D,
CARF, CARM1, CCND2, CCNL2, CD180, CD74, CD83, CD93, CDC25B, CDKN2B, CEP55, CFP, CHEK1, CHMP4C, CHPF2, CHURC1, CLCN7, CLSTN3, CNN3, CNTNAP2, CSHL1, CTSH, CTSK, CYP19A1, CYP39A1,
DHX40, DLL3, DNAJA1, DUSP1, DUSP6, DYNLL2, DYNLT3, EBF2, ECPAS, EEF2, EGFL6, EGLN2, EGR1, EHF, EI24, EIF4A3, EIF5B, EMID1, EPDR1, ERICH3, ETS2, EVI2A, EVI2B, FAM117A, FBXO32,
FMN2, FOS, FRRS1, FSIP1, GADD45B, GADD45G, GALT, GAS7, GDI1, GGNBP2, GIT1, GPR19, GRB7, GSS, GTF2H1, GTPBP3, H1-2, H1-8, H2AC25, H2BC10, H3C8, H4C9, HEATR6, HIGD2A, HIP1R,
HLA-DMA, HLA-DQA1, HLA-DQB1, HNRNPH1, HRH2, HSPA2, HSPA8, HSPB7, HSPH1, IFI30, IFT81, IGSF9, IL12A, ING4, IRAK1, ITGA3, ITGB3BP, ITK, ITPR3, IYD, JUN, KCNE3, KL, KLHL25, LARS1,
LIPC, LMBRD1, LOC102723903, LPXN, LRRK2, LTBP3, LXN, LY6D, LYNX1, MANBA, MBD4, MBNL3, MCM9, METTL1, MIER2, MNX1, MRPS30, MTFMT, MYF5, NAB2, NEDD9, NOC2L, NPAS2, NR1H3, NRF1,
NRG4, NT5C3A, OAS1, OFD1, ONECUT1, OSR2, OTUB2, PARD6B, PBRM1, PCLAF, PDLIM7, PHETA2, PHTF2, PI4KA, PIGX, PKDCC, PLCB1, PLXNA3, PMM2, POLD4, POLR2M, POU2AF1, PRDX4, PRG3, PRICKLE3,
PRSS21, PRSS23, PSCA, PSMG2, PSTPIP1, PTPRB, PTS, PXN, RABIF, RALGDS, RALGPS2, RASGRP1, REL, REV1, RGS10, RGS18, RHEB, RHOB, RHOV, RHPN2, RNF128, RNF157, RNF44, RNPEPL1, RPL17,
RPS25, RSPH1, RTL6, RWDD1, S100B, SDC4, SDF2L1, SEC24C, SERP1, SGK1, SGPP1, SHMT1, SKP2, SLAMF9, SLC10A2, SLC11A1, SLC15A3, SLC1A5, SLC5A2, SNX10, SOCS7, SOX15, SPG21, SPON2, SRD5A3,
ST3GAL1, ST3GAL3, ST8SIA4, STAP1, STXBP1, SWAP70, SYNE2, SYVN1, TCF15, TES, TEX19, TEX9, TFRC, THBD, TJP1, TLN1, TLR1, TMEM50B, TMPRSS3, TRAF5, TRIB2, TRIM59, TRMT10A, TRPV2, TSKU,
TTC7B, UBE2Z, UBOX5, UGT3A1, USP19, VHL, VPREB3, YWHAG, ZFPM1, ZNF428
